Organism: Homo sapiens
Source: Enrichr library RNAseq Automatic GEO Signatures Human
Set type: genes differentially expressed between conditions of a GEO RNA-seq study

Up-regulated or higher (250):
CD300E, HLA-V, AC006509.7, POU2AF1, HOOK3, GABRA2, BORCS8, SLITRK2, KDSR, BTBD19, HPS3, NLK, FLT1, BGN, RHOH, NHSL2, GOT2, RAP2C, SYT5, RPH3A, CHRNA2, BTNL9, ADCY10P1, BEST1, MACC1,
CREB5, SEC14L4, PITPNM3, RREB1, TMEM62, PAM, KCNJ6, HEMGN, CCDC88A, FMNL2, CSNK2A2, RP1-130L23.1, SMCO4, CCDC13, DGKA, FLI1, PSAPL1, C10orf53, ADAT2, NMRK1, KMO, CCDC9, RP11-722G7.1, GRID1, CYP4F11,
GDF6, RAB13, PKNOX2, NCKAP1, SLC12A5, PDE4D, AC073065.3, SLC11A2, IL32, PDGFA, MARCHF3, TMCO5B, IGSF9, ASAH2, FNIP2, STARD3NL, CRLS1, FOLH1, UGT1A7, PAX5, TREML2, PLA2G7, EFCAB12, SAMD12, NECAP2,
FOXN3, MSN, YAF2, SHANK1, HOXB6, CDH6, FAM78B, ZNF670, RP11-452D2.2, FZD4, LIN52, PRRG3, NPAP1, ACTG2, LOXL2, RP11-12A20.7, OR7E162P, KCNK2, GRAMD1B, TMEM130, GIMAP2, BCL7A, CLCN3, PDE3A, AL138479.3,
GRIA3, AC019109.1, EMX2, PLIN2, MDFIC, KANK3, CAMKK2, NOVA1, SNX1, ETFDH, SEPTIN7P2, GPR85, PIPSL, KCNJ5, TNFRSF1B, SCRG1, SLC35G1, HERC2P3, TMEM176A, TMPRSS4, SBK1, CRIPAK, FAN1, NDUFB5P1, ZEB1,
OR7A17, DHFR2, CHRNB1, MAPK10, EYA1, GLRA3, ZNF625, COL1A2, CDON, CARD10, SLFN5, C9orf152, ZNF678, TMPRSS13, PLEKHG4B, NFIA, KCTD11, PPP2R2C, TLR2, SLITRK4, OLR1, LTBP3, GRK3, SLAMF7, ATXN10,
SPEG, ANAPC7, PTGDS, ZNF585B, COL6A3, EXOC3L4, KDELR1, HMOX1, RP11-848P1.9, PMP2, ATP5MGL, NUP98, PAPOLG, AL596220.1, NCBP3, AK9, NRP2, PRDM11, RPS6KA6, IFFO2, ZNF891, LST1, SRRM4, GRB10, ZSWIM8,
FBXL2, CP, FAM167A, TAC4, TMOD2, HOXB13, CASP4, DOK6, MEF2C, TMCO1, IFT81, PLIN5, GUSBP1, SDC3, PROX1, NECTIN4-AS1, KRABD5, AMY2B, SIM1, SMAGP, ITGA11, MC2R, DCAKD, ORC6, P4HA2,
PDP2, CATIP, RP11-113I24.1, MUC15, SATB2, RD3, RFX2, MEIS2, EIF4ENIF1, BNC2, LHFPL6, FAM120C, CTC-281F24.3, HMGA2, CSMD1, CYP4F3, GRM1, ANKEF1, ZEB2, ZNF233, LRRN3, STRN, GABRA3, FCN1, FGF23,
AC079753.4, CDK12, FLRT2, PHEX, STAT5A, CDH11, SEPTIN4, MECOM, IRAK1BP1, DGKB, TNIP3, SSX5, RRP7BP, KLHL3, PNPLA4, HLA-F, EXOSC10, COL2A1, RNF125, ONECUT3, CD180, SHROOM4, CLIC6, HDAC4, GRIA1

Down-regulated or lower (250):
ABCA2, ABHD2, AC240274.1, ACAD11, ACAP3, ACBD6, ACKR3, ACTG1, ADAMTS19, ADAR, ADCY1, ADCY5, AGPAT3, AGRN, AKAP1, AKAP9, AMDHD2, AMIGO2, ANAPC2, ANKRD30BL, ANKRD36, ANKRD36C, ANKRD50, AP000769.1, ARL4A,
ARL6IP1, ARPP19, ASS1, ATP11A, ATXN7L3B, B2M, B4GALNT4, BCAM, BCAR1, BCL9P1, BRWD1, BST2, C5orf15, C6orf141, CA12, CARHSP1, CDC26, CDIPT, CDK5RAP3, CELSR2, CH507-42P11.8, CIRBP, CISH, CLCN7, COL18A1,
CPNE3, CRIP2, DCAF11, DDR1, DDX60, DENND2D, DHX9, DIDO1, DLG5, DNAJC12, DOK7, DSP, DTX3L, ECE1, EIF1AX, EIF2AK2, EIF4EBP2, EMD, EPPK1, ERICH1, ESR1, ESRP1, ESRP2, EVL, EZR,
FLNB, FOXO3, FUS, G3BP1, GABPB1, GAK, GANAB, GATA3, GFRA1, GID8, GLUL, GNA13, GOLGB1, GPER1, GPR107, GSE1, H3C14, H3C15, H6PD, HERC6, HLA-C, HYOU1, IER3, IFI27, IFI6,
IFIT5, IFITM1, IFITM3, IFT140, IGF1R, ILF3, INPP4B, INTS1, IRF9, ISG15, ITGB4, KCTD3, KHNYN, KIFC2, KRT8, LAMA5, LGALS3BP, LLGL2, LMNB1, LRATD2, LRRCC1, LTB4R, MALRD1, MEGF6, METRN,
MPHOSPH8, MROH1, MT-CO2, MT-ND4L, MTRNR2L4, N4BP3, NBPF14, NBPF19, NBPF20, NCOA3, NFATC2IP, NFKBIZ, NOC2LP1, NOP9, NOXA1, NPEPL1, NPNT, NPY1R, NUCKS1, NUDT3, NUMA1, NUP210, OAS1, OAS2, OGFR,
PARD6B, PARP10, PARP12, PARP14, PARP4, PARP9, PGR, PHYKPL, PIEZO1, PLSCR1, PPFIA1, PPP1R26, PREPL, PRKAR1A, PRKCSH, PRLR, PROSER1, PSMA7, PSME1, QSOX1, RAB22A, RAB40C, RABL6, RACGAP1, RAD21,
RAMP1, RBBP8, RBMX2, RCC2, REC8, RFX5, RIF1, RIGI, RNF169, RNF32, RNPS1, RP11-572P18.1, RP11-974F13.5, RP4-583P15.15, RPL39, RXRA, S100A11, SACK1B, SDC4, SDR39U1, SEL1L, SEMA3B, SLC37A4, SLC38A1, SLC38A2,
SLC39A6, SLC7A2, SLC7A5, SMAD3, SMG1P1, SP110, SPATA20, SPINT2, STAG3L2, STAT1, STMN3, STX16, SULF1, SULT1A3, SYT10, TAF7, TBC1D9, TBL1X, TCEAL1, TCEAL4, TCF25, TEX264, TFF3, TMEM64, TNFRSF12A,
TP53I11, TRIB1, TRIM25, TRIM33, TRIM37, TSPYL5, TXN, UBE2I, UBXN4, USP10, USP18, USP40, UTP14C, VGLL4, VMA22, VMP1, WIPF1, XRCC5, YWHAB, ZC3H13, ZC3HAV1, ZNF33A, ZNF444, ZNF48, ZNF512B

Set: Bone Lesion Ivbl Orthotopic GSE110451 1
Study: GSE110451
